Organism: Rattus norvegicus
Source: Enrichr library DrugMatrix
Set type: genes differentially expressed in rat or human cells and tissues after a compound
Resource: https://ntp.niehs.nih.gov/drugmatrix/

Up-regulated or higher (311):
Tmed9, Trim28, Cyp7a1, Pum3, Gbe1, Gsta2, Tm4sf4, Gstm1, Cand1, G3bp2, Hspb8, Bzw1, Cisd1, Puf60, Smad5, Wapl, Ppa1, Nsun2, Srm, Herpud1, Pts, Ube2v2, Uso1, Spcs3, Adora3,
St3gal6, Gck, Rpl10a, Glul, Rraga, Rpl12, Dennd5a, Nupr1, Immt, Cdk11bl1, Mrps30, Tacr1, Prkd3, Degs1, Top1, Larp4b, Yars1, Hao2, Sub1, C4bpb, Rab6a, Gspt1, Plpbp, Uqcrh, Baat,
Atp5mc3, Tmem150a, Rsl1d1, Ran, Nsdhl, Rack1, Nob1, Psph, Rab5if, Tfrc, Farsb, Rpl23, Pah, Cdv3l1, Ddx21, Cavin3, Psma2, Abcf2, Rps17, Selenbp1, Pxmp4, Phlda3, Manf, Etf1, Fgb,
Gch1, Mrpl43, Pdlim1, Jagn1, Hrg, Mtx2, Mrps5, Esd, Rps19, Acsl4, Timm17a, Urah, Rpl6, Mtss1, RGD1561181, Fbxo9, Grpel1, Ppp2r5e, Tars1, Nme3, Nr0b2, Cltc, Eif3g, Ubl3, Snx5,
Eef1b2, Adh1c, Cd14, Usp38, Tat, Nap1l4, Eif4a1, Akr7a3, Tsku, Pef1, Chst10, Ythdf3, Hmga2, Mrps35, Eif2s1, Marchf6, Ube2b, Prph, Pck1, Cnppd1, Rnf139, Tcp1, Psmd6, Rps8, Tpt1,
Trappc13, Banf1, Sec11a, Pabir1, Psmc2, Fetub, Kdelr2, Psmd4, Hspe1, Sars1, Popdc2, Stat3, C1qbp, Mpst, Psma4, Slc19a2, Zfand6, Psmd2, Hypk, Vdac3, Psat1, Fam98a, Rps11, Psma6, Pkp2,
Nlgn2, Dynll1, Dcxr, Pfdn1, Stradb, Fem1b, Rpl32, Lars1, Hspa5, Cars1, Cycs, Dgat2, F5, Hp, Rad23b, Wdr12, Itih3, Ppp1cb, Mogs, Sarnp, Ufsp2, Slc25a3, Papss2, Mrps18b, Rps15,
Msrb1, Minpp1, Dram2, Creg1, Rps10, Dnaja2, Rnps1, Sar1b, Tmem14c, RGD1565157, Rpl10, Son, Mrpl41, Epb41l5, Rbis, Btf3, Apoa2, Psmc4, Akr1a1, Vdac2, Rps20, Eif4e2, Ugp2, Uba2, Osbpl9,
Rpl29, Glod5, Rheb, Glyatl2, Apoe, Rbbp7, Nit1, Sfpq, Txn1, Mrpl32, Ivns1abp, Hspa8, Apoc1, Taldo1, Ccdc86, Mrpl15, Ppp2r1b, Atp5mc1, Arf4, Atad3a, Cul3, Rps3a, Pcbp1, Ptcd3, Hnrnpk,
Sert1, Btg2, Ints13, Psmb7, Ndufa5, Nptxr, C17h6orf62-ps1, Cisd3, Snx2, RGD1564906, Slc2a2, Mrps7, Sf3b2, Msmo1, Cdo1, Gclm, Copb2, Cct2, Shmt2, Dync1i2, Gclc, Rbm39, Iars1, Hmgn1, Itpa,
Pfkfb1, Gc, Plpp2, Lgals8, Hmgcr, Ugdh, Stbd1, Mif, Timm10, Ephx1, Eif2s2, Hprt1, Hnrnpm, Ipo7, Prdx1, Ube2z, Sephs2, Sec23b, Papolb, Abcc2, Myadm, Mrpl17, Mgat3, Apoa1, Psma1,
Pold4, RGD1563521, Nifk, Psma5, Larp7, Srp68, Stard7, Mphosph8, Ddx1, Slc3a2, Tollip, Gstt3, Nqo1, Nufip1, Bcas2, Cyp2c22, Eif5b-ps1, Tbce, Acly, Acox2, Npm1, Dnttip2, Tent2, Akr1c14, Cert1,
Phb2, Tmem126a, Mbd3, Rnase4, Gars1, Acy1, Gnpnat1, Rrbp1, Chordc1, Timm8a1, Tubb4b

Down-regulated or lower (289):
Abcb11, Abcb6, Abcc6, Abhd14b, Acaa1b, Acaa2, Acad8, Acadl, Acadm, Acads, Acadvl, Acat1, Acp3, Acsl1, Adi1, Adra2b, Adtrp, Agt, Agxt2, Ahcy, Alb, Aldh3a2, Amacr, Anapc11, Ang,
Ankrd46, Apcs, Apoa5, Arf5, Arhgef19, As3mt, Asgr1, Asgr2, Atp5f1d, Atp5mc2, Atp6ap2, Avpr1a, Azgp1, Bckdhb, Bkgd, Bri3, Bsg, C13h1orf115, C1qb, C1qc, C1s, C2, C3, C4bpa, C9,
Ca3, Carhsp1, Cbr4, Ccdc126, Ccl6, Cd302, Cd74, Cdc42, Ces1c, Cfi, Clu, Cmbl, Cmpk1, Cops9, Cox7a2l, Cp, Cpb2, Cpq, Cth, Ctsc, Ctsf, Cxcl12, Cxxc5, Cyb5a, Cyp2a2,
Cyp2c11, Cyp2e1, Cyp2f4, Cyp3a18, Cyp3a23-3a1, Cyp4f6, Ddc, Decr1, Dhrs1, Dhtkd1, Dio1, Dlg1, Uox, Dpyd, Dstn, Dus1l, Ebp, Echdc2, Echs1, Eci3, Ehhadh, Ei24, Enpep, Enpp3, Ephx2,
Erp29, F10, Fabp1, Fabp7, Fads1, Fads2, Fah, Fbp1, Fbxw5, Fcgrt, Fcna, Fmo1, Fmo3, Ftcd, Fth1, Furin, G6pc1, Gchfr, Gckr, Gjb1, Gnmt, Haao, Hacd2, Hacl1, Hadh,
Hadhb, Hhex, Hibadh, Hoga1, Hsd17b10, Hsd17b2, Hsd17b6, HSD3B, Igfbp3, Il1rap, Inmt, Isca2, Itm2c, Ivd, Kcna2, Khk, Kynu, Lamp1, Lamp2, Lamtor2, Laptm4b, Lcat, Ldha, Ldhal1, Lhpp,
Lias, Lipc, LOC120101643, Lrp1, Lrpap1, Lypla1, Macrod1, Maob, Map2k5, Masp2, Mat1a, Mbl1, Mcee, Mgat4b, Mgmt, Mgst1, Micos10, Mpc1, Mrpl28, Mst1, Mtarc1, Mtarc2, Mtch2, Mvk, Mxd4,
Ndufb11, Ndufb8, Ndufs7, Ndufv2, Nedd4, Nedd8, Nit2, Nlrp6, Npc2, Nr1h4, Nrep, Oaf, Orm1, Osgin1, Ostf1, Otc, P4hb, Park7, Pccb, Pdia3, Pdia4, Pemt, Pfdn5, Pgap6, Pgrmc1,
Pigr, Pklr, Plbd2, Plg, Plpp3, Pnrc1, Pc, Pon1, Ppdpf, Prdx4, Proc, Prodh2, Psme1, Pttg1ip, Pyroxd2, Rbp1, Rcl1, Reln, Rida, Rnf130, Rnls, Rpl39, Rpsa, RT1-Da, Sc5d,
Scp2, Sdc2, Sdf2l1, Sdf4, Sdhb, Sdhd, Sds, Selenof, Serp1, Serpina10, Serpina11, Serpina3c, Serpina3m, Serpina3n, Serpind1, Serping1, Sigmar1, Slc10a1, Slc22a18, Slc22a7, Slc25a30, Slc27a2, Slc37a4, Slc39a4, Slco2b1,
Smpd1, Smpdl3a, Sod1, Sparc, Spp2, Srd5a1, Srsf5, Stac3, Stmn1, Stmp1, Suclg1, Sult1a1, SULT1C1, Sult1e1, Sult2a1, Swi5, Sypl1, Tbca, Tgm2, Tle5, Tmbim6, Tmed10, Tmem176a, Tmem256, Tmem50a,
Tmem53, Tnfrsf9, Tnfsf12, Tram1, Trappc6a, Tsc22d1, Tst, Ttn, Ugt2b15, Upb1, Uqcc2, Vkorc1, Vtn, Zfyve21

Gene list: Azathioprine-54 mg/kg in Water-Rat-Liver-0.25d
